Silenced gene: GHITM
Species: Homo sapiens
Database: CM4AI KOLF21J CRISPRi Gene Perturbation Atlas, Harmonizome

Up-regulated genes (263):
AADACL4, ACER1, ADAM21, ADAM7, ADGRF1, AHNAK2, AHSG, AKNAD1, AKR1B1, ALX1, ANO9, ANPEP, ANXA1, APBB1IP, APOB, ARHGAP29, ARHGEF33, ARL5B, ARSD, ARSF, ASB14, ASCL2, BCL2A1, BMP8A, BTC,
C19orf67, C1orf50, C1QTNF9, CALY, CASS4, CCAR1, CDC20B, CELSR1, CEP57L1, CER1, CFAP47, CFAP61, CFAP97D2, CIROZ, CLIP4, CNTN3, CNTN6, COL18A1, CPXM1, CRHR2, CRIP1, CRISP1, CRX, CRYBB3, CTSO,
CXCL1, CYP1A2, CYP4F12, CYSRT1, DACH1, DACT2, DACT3, DAW1, DEGS2, DES, DGCR6, DMBX1, DNAAF19, DOK7, DQX1, DRD4, DVL1, DZIP3, EAPP, EBF2, EFCAB12, EGR2, ERCC3, ERP27, ETV2,
F10, F11, F7, FAM110D, FAM163A, FAM180A, FAM3D, FAM9B, FKBP10, FOXC2, FOXD4L5, FOXO6, FOXS1, FRMD6, GABRB1, GBP4, GCNT7, GGACT, GGPS1, GIPR, GIT2, GNB1, GNB2, GNG5B, GNRH1,
GPRC6A, GRAP, GRIN3A, GRIN3B, GSTA1, GUCY2D, HIP1R, HMGB4, HMX1, HMX2, HNRNPH1, HSD17B13, HUS1B, ICAM5, IL17B, IL23A, ILKAP, INSYN1, ISG15, KCNC2, KCNE1, KCNJ3, KCNK2, KCNMB1, KCNRG,
KCTD11, KIRREL2, KLRF1, LAMP5, LCNL1, LGR5, LGSN, LINC02798, LOC122526780, LPA, LRRC43, LRRFIP1, LRRN4, LY6H, MAPKBP1, MEIG1, MGAT4A, MILR1, MS4A18, MSMB, NAPSA, NECAB2, NFXL1, NOTUM, NPIPA2,
NPPB, NPPC, NPY2R, NXPH3, OCIAD2, OFD1, OIT3, OR14A2, OR1B1, OR2AG2, OR51B2, P2RY13, PARVG, PAX2, PCDH19, PCDHA13, PCDHB10, PCDHGA5, PCDHGB3, PENK, PGBDF, PLCZ1, POM121L2, PPBP, PPDPFL,
PPP1R9B, PRB2, PRDX4, PRG2, PRSS22, PSD4, PTGS1, PTGS2, PVALEF, RASA4B, REN, RETREG3, RGS22, RIMKLA, RIN1, RIPOR2, RNF144A, ROM1, RORC, RRP7A, RSPO3, RUMY2, S100B, SCUBE2, SDHAF2,
SIGLEC16, SIRT2, SIX3, SLC22A8, SLC26A9, SLC2A4RG, SLC2A6, SLC36A2, SLC46A2, SLC46A3, SLC5A4, SLC6A3, SLC8A3, SLC9B1, SMPD1, SMTNL1, SP140L, SPHKAP, SPMIP10, SUFU, SULT1A3, SULT2B1, TAFA3, TASP1, TBC1D26,
TBC1D3L, THBD, THRSP, THSD1, TICAM1, TIMD4, TLE6, TMEM190, TMEM86B, TNFRSF11B, TPH1, TPPP, TRIM73, TSHZ1, TSPAN19, TSSK6, TUBA8, UBIAD1, UCN, UPB1, USE1, USP50, UTS2, VIT, VPREB3,
WDR27, WDR87, WEE2, WFDC1, XKR9, ZAN, ZBTB12, ZCCHC12, ZNF213, ZNF471, ZNF534, ZNF76, ZNF891
